Silenced gene: PCDHB9
Species: Homo sapiens
Database: CM4AI KOLF21J CRISPRi Gene Perturbation Atlas, Harmonizome

Up-regulated genes (289):
VSIR, TMEM151A, GAN, AKR1C2, SYCP2, PRRT1B, IL10RA, CYREN, C17orf114, KCNH3, TRIT1, NDUFS7, LRRC43, MOBP, CSNK2A3, HSPA5, KATNIP, CD300LF, CWC22, DCPH1, CHRM4, ABCA13, GOLGA6D, MID1, TDRD6,
HSD3B2, CHKB, TBP, TBXA2R, PTH1R, COL5A2, RRH, CCL15, PRB2, F5, PCDHB15, THSD1, EIF3J, ZNF492, NUTM2B, LHX6, FBXO11, HIBCH, MDP1, LEP, FXYD3, RAB3B, IMPG2, ZNF226, AADACL3,
CCDC177, ST8SIA4, MGP, CYP2C19, OR9Q1, SEMA3G, TXNDC11, MTERF1, ASIC4, MORC2, ACKR1, TIGD7, CFAP65, MINAR2, ANKRD45, SRSF12, PLA2G12B, DMP1, AQP3, ADGRG1, LRRC38, GPBAR1, DENND4B, IDH1, AADACL4,
RPA4, LYL1, PCDHGB5, TAS2R40, REEP3, TBK1, NPIPA3, HES2, OSGIN2, CDH11, IQCN, OR2A42, SGCE, DUSP28, PPP1R3G, TNMD, ZC3H12D, GARS1, SAAL1, SLC6A17, CSMD3, POMC, TAS2R5, CHTF8, TEPSIN,
IBSP, CALHM6, ASGR2, SAFB, HTR3E, H2AC8, B4GALNT1, TRIM62, MMRN2, RELCH, USP6, NUTM2A, TRIM9, NLRP14, ZNG1B, CCR6, CLOCK, PTGIR, SAPCD1, SUPV3L1, GRP, PIP5K1A, MPC1L, PSTPIP1, THPO,
RSPH1, YJU2, MEGF9, KCNK3, TCEAL2, TRAK1, ZNF709, MAS1, HDGFL2, NEURL4, RPP25L, ACSL5, CYP4F22, MMP3, MESP1, ZNF736, ZNF44, CD53, CHST12, BPIFB4, NLRC3, AQP7B, AZGP1, ASMT, RAB3IL1,
NPB, OR2I1, CAPN1, TSGA13, SLC37A2, REM1, PSME2, SLC7A3, SLC39A4, ASB6, ABCB8, C1orf232, CARNS1, TBC1D26, PTGER1, TPSG1, MRGPRE, LIF, VSIG10L2, NPPC, PCDHA7, UPK3B, CYP2S1, RNASE9, GPRC5D,
RADX, TMPRSS15, ARMC6, AKR1C4, SLC4A1, ZNF705D, SEMA6A, EDN3, ISX, GPD1, SLC47A2, CHMP7, LRRTM3, TERB1, GRPEL2, EXD2, PLA2G4D, CELF3, TMEM45B, MAP3K7CL, LITAFD, BMP3, IKZF1, MRC2, CCDC13,
ACOX2, ZFP92, LMO7, KRT6A, UPK3A, KCNIP1, SERPINA12, CYP2A6, NUDT13, SNX30, TMPRSS4, PADI4, LGI3, MTF2, DES, CENPC, LOC124903372, ARC, LPAR2, CD27, ACADL, TNFSF13, SIL1, GDNF, MS4A3,
FAM186A, SLC6A13, TMEM238, GNGT2, CCNYL1, C22orf23, ATOH8, WAS, NXNL1, SPATA31H1, WFDC9, TGM6, CES4A, SAA2, IL4, MRPL49, LAMB3, GFAP, PXDC1, KLK2, POLR2J2, COL25A1, PCDHB7, NPIPB2, EFCAB9,
CDS1, CRYBA4, FPR1, DMXL1, PAG1, GJA4, MEIKIN, ZKSCAN3, EIF4G1, IFIT3, RHOJ, SCGB3A1, DCAF16, NOD2, THSD8, CTAGE1, CBR4, ACE2, NMUR2, NUPR1, RHCG, IRX5, AGAP2, PDCD10, OSBP,
HRC, WDR55, FAM241B, SPRR2A, PCDHGA7, NT5C3B, CYP2D6, XPNPEP2, PCYT2, ITGAM, SOS2, GSTT2, RAG2, TEKT5
